Organism: Homo sapiens
Source: Enrichr library LINCS L1000 Chem Pert
Set type: genes differentially expressed after treatment with a drug or compound
Resource: https://clue.io/

Up-regulated or higher (102):
- ACTL7A (actin like 7A)
- AGPAT2 (1-acylglycerol-3-phosphate O-acyltransferase 2)
- AK2 (adenylate kinase 2)
- AKAP13 (A-kinase anchoring protein 13)
- ALDH9A1 (aldehyde dehydrogenase 9 family member A1)
- ALG12 (ALG12 alpha-1,6-mannosyltransferase)
- ALOX5AP (arachidonate 5-lipoxygenase activating protein)
- AOX1 (aldehyde oxidase 1)
- APOA1 (apolipoprotein A1)
- ARHGEF17 (Rho guanine nucleotide exchange factor 17)
- ARHGEF18 (Rho/Rac guanine nucleotide exchange factor 18)
- ATP2B1 (ATPase plasma membrane Ca2+ transporting 1)
- BMAL1 (basic helix-loop-helix ARNT like 1)
- BRD3OS (BRD3 opposite strand)
- CACNA1G (calcium voltage-gated channel subunit alpha1 G)
- CAPN10 (calpain 10)
- CCDC30 (coiled-coil domain containing 30)
- CCNA2 (cyclin A2)
- CD163 (CD163 molecule)
- CEBPD (CCAAT enhancer binding protein delta)
- CLEC1B (C-type lectin domain family 1 member B)
- CLEC4A (C-type lectin domain family 4 member A)
- CLN5 (CLN5 lysosomal BMP synthase)
- COMMD4 (COMM domain containing 4)
- CRLF1 (cytokine receptor like factor 1)
- CRYZ (crystallin zeta)
- CTNNAL1 (catenin alpha like 1)
- CXCR5 (C-X-C motif chemokine receptor 5)
- CYP2R1 (cytochrome P450 family 2 subfamily R member 1)
- DBI (diazepam binding inhibitor, acyl-CoA binding protein)
- DCAF11 (DDB1 and CUL4 associated factor 11)
- DNMT1 (DNA methyltransferase 1)
- DTX2 (deltex E3 ubiquitin ligase 2)
- DUSP22 (dual specificity phosphatase 22)
- EI24 (EI24 autophagy associated transmembrane protein)
- ENPEP (glutamyl aminopeptidase)
- ETV2 (ETS variant transcription factor 2)
- EYA2 (EYA transcriptional coactivator and phosphatase 2)
- FBXO9 (F-box protein 9)
- FERMT2 (FERM domain containing kindlin 2)
- FZD9 (frizzled class receptor 9)
- GABBR2 (gamma-aminobutyric acid type B receptor subunit 2)
- GNAT1 (G protein subunit alpha transducin 1)
- GRM4 (glutamate metabotropic receptor 4)
- H2BC8 (H2B clustered histone 8)
- HDAC6 (histone deacetylase 6)
- HIC2 (HIC ZBTB transcriptional repressor 2)
- HSPA1L (heat shock protein family A (Hsp70) member 1 like)
- IL17RC (interleukin 17 receptor C)
- IL1R2 (interleukin 1 receptor type 2)
- IL27RA (interleukin 27 receptor subunit alpha)
- IQGAP1 (IQ motif containing GTPase activating protein 1)
- KCNA3 (potassium voltage-gated channel subfamily A member 3)
- KCND2 (potassium voltage-gated channel subfamily D member 2)
- KDR (kinase insert domain receptor)
- LEPR (leptin receptor)
- LETM1 (leucine zipper and EF-hand containing transmembrane protein 1)
- LHFPL6 (LHFPL tetraspan subfamily member 6)
- LIN7A (lin-7 cell polarity scaffold A)
- LMO4 (LIM domain only 4)
- LONP2 (lon peptidase 2, peroxisomal)
- LSM14A (LSM14A mRNA processing body assembly factor)
- MAGI2 (membrane associated guanylate kinase, WW and PDZ domain containing 2)
- MARS1 (methionyl-tRNA synthetase 1)
- MEIS3P1 (Meis homeobox 3 pseudogene 1)
- MTMR7 (myotubularin related protein 7)
- NBR1 (NBR1 autophagy cargo receptor)
- NCR3 (natural cytotoxicity triggering receptor 3)
- NPR1 (natriuretic peptide receptor 1)
- NPY (neuropeptide Y)
- PLPBP (pyridoxal phosphate binding protein)
- PMEPA1 (prostate transmembrane protein, androgen induced 1)
- POLR2B (RNA polymerase II subunit B)
- POLR3G (RNA polymerase III subunit G)
- POP4 (POP4 ribonuclease P/MRP subunit)
- PPFIBP1 (PPFIB scaffold protein 1)
- PPP1CA (protein phosphatase 1 catalytic subunit alpha)
- PPP2R5D (protein phosphatase 2 regulatory subunit B'delta)
- PRAMEF11 (PRAME family member 11)
- PROM1 (prominin 1)
- PRPSAP2 (phosphoribosyl pyrophosphate synthetase associated protein 2)
- PRR14 (proline rich 14)
- PRRC2A (proline rich coiled-coil 2A)
- PTGES (prostaglandin E synthase)
- PTPRO (protein tyrosine phosphatase receptor type O)
- QKI (QKI, KH domain containing RNA binding)
- RPS20 (ribosomal protein S20)
- RTN3 (reticulon 3)
- SFRP1 (secreted frizzled related protein 1)
- SRCAP (Snf2 related CREBBP activator protein)
- SYNRG (synergin gamma)
- TAOK2 (TAO kinase 2)
- TAPBPL (TAP binding protein like)
- TBC1D1 (TBC1 domain family member 1)
- TCP11L1 (t-complex 11 like 1)
- TGFBR2 (transforming growth factor beta receptor 2)
- TIMP3 (TIMP metallopeptidase inhibitor 3)
- TNFAIP8 (TNF alpha induced protein 8)
- TXNRD1 (thioredoxin reductase 1)
- UBR5 (ubiquitin protein ligase E3 component n-recognin 5)
- ULK2 (unc-51 like autophagy activating kinase 2)
- ZKSCAN4 (zinc finger with KRAB and SCAN domains 4)

Down-regulated or lower (93):
- ELF5 (E74 like ETS transcription factor 5)
- IARS2 (isoleucyl-tRNA synthetase 2, mitochondrial)
- GFI1B (growth factor independent 1B transcriptional repressor)
- TIMM17B (translocase of inner mitochondrial membrane 17B)
- DICER1 (dicer 1, ribonuclease III)
- DUSP3 (dual specificity phosphatase 3)
- ESRRA (estrogen related receptor alpha)
- P4HTM (prolyl 4-hydroxylase, transmembrane)
- GGTLC2 (gamma-glutamyltransferase light chain 2)
- DNAJC4 (DnaJ heat shock protein family (Hsp40) member C4)
- ADRB3 (adrenoceptor beta 3)
- FOLH1 (folate hydrolase 1)
- ADCY1 (adenylate cyclase 1)
- APOO (apolipoprotein O)
- NTRK2 (neurotrophic receptor tyrosine kinase 2)
- KIFBP (kinesin family binding protein)
- FGFR2 (fibroblast growth factor receptor 2)
- C22orf31 (chromosome 22 open reading frame 31)
- ANKRD36BP2 (ankyrin repeat domain 36B pseudogene 2)
- DEPDC5 (DEP domain containing 5, GATOR1 subcomplex subunit)
- HEBP1 (heme binding protein 1)
- ARIH2 (ariadne RBR E3 ubiquitin protein ligase 2)
- APP (amyloid beta precursor protein)
- CAPRIN2 (caprin family member 2)
- CFLAR (CASP8 and FADD like apoptosis regulator)
- SPX (spexin hormone)
- HCG4 (HLA complex group 4)
- RTL10 (retrotransposon Gag like 10)
- HROB (homologous recombination factor with OB-fold)
- ELAVL4 (ELAV like RNA binding protein 4)
- ATP2B4 (ATPase plasma membrane Ca2+ transporting 4)
- FCMR (Fc mu receptor)
- DIO2 (iodothyronine deiodinase 2)
- DSCC1 (DNA replication and sister chromatid cohesion 1)
- IFNA2 (interferon alpha 2)
- FERMT2 (FERM domain containing kindlin 2)
- FBN1 (fibrillin 1)
- ATP8B4 (ATPase phospholipid transporting 8B4 (putative))
- GUCY1A2 (guanylate cyclase 1 soluble subunit alpha 2)
- HLA-B (major histocompatibility complex, class I, B)
- SACK1E (scaffolding CK1 anchoring protein E)
- CIAO3 (cytosolic iron-sulfur assembly component 3)
- BCKDK (branched chain keto acid dehydrogenase kinase)
- PTPRC (protein tyrosine phosphatase receptor type C)
- AIMP2 (aminoacyl tRNA synthetase complex interacting multifunctional protein 2)
- GOLGA7 (golgin A7)
- CNIH1 (cornichon family member 1)
- GRN (granulin precursor)
- FGF5 (fibroblast growth factor 5)
- CHD9 (chromodomain helicase DNA binding protein 9)
- GAPDH (glyceraldehyde-3-phosphate dehydrogenase)
- ALOX12B (arachidonate 12-lipoxygenase, 12R type)
- GIP (gastric inhibitory polypeptide)
- MROH9 (maestro heat like repeat family member 9)
- BTC (betacellulin)
- JMJD6 (jumonji domain containing 6, arginine demethylase and lysine hydroxylase)
- B3GAT3 (beta-1,3-glucuronyltransferase 3)
- AAK1 (AP2 associated kinase 1)
- GABRG2 (gamma-aminobutyric acid type A receptor subunit gamma2)
- SH3BP5 (SH3 domain binding protein 5)
- ACTB (actin beta)
- GPX7 (glutathione peroxidase 7)
- MYL9 (myosin light chain 9)
- DEGS1 (delta 4-desaturase, sphingolipid 1)
- C14orf93 (chromosome 14 open reading frame 93)
- ADCY2 (adenylate cyclase 2)
- STAT5B (signal transducer and activator of transcription 5B)
- ASB1 (ankyrin repeat and SOCS box containing 1)
- GNPDA1 (glucosamine-6-phosphate deaminase 1)
- AMZ2 (archaelysin family metallopeptidase 2)
- EED (embryonic ectoderm development)
- ZNF586 (zinc finger protein 586)
- ANXA5 (annexin A5)
- DAXX (death domain associated protein)
- CD86 (CD86 molecule)
- ALOX12 (arachidonate 12-lipoxygenase, 12S type)
- AKT1 (AKT serine/threonine kinase 1)
- ANKHD1 (ankyrin repeat and KH domain containing 1)
- BCL6 (BCL6 transcription repressor)
- AMT (aminomethyltransferase)
- CDKL5 (cyclin dependent kinase like 5)
- TFDP1 (transcription factor Dp-1)
- ARL1 (ARF like GTPase 1)
- ZC2HC1C (zinc finger C2HC-type containing 1C)
- ESS2 (ess-2 spliceosome associated protein)
- OXCT1 (3-oxoacid CoA-transferase 1)
- ATP6V1D (ATPase H+ transporting V1 subunit D)
- APC2 (APC regulator of Wnt signaling pathway 2)
- EIF3H (eukaryotic translation initiation factor 3 subunit H)
- GMIP (GEM interacting protein)
- BCL10 (BCL10 immune signaling adaptor)
- EIF4EBP1 (eukaryotic translation initiation factor 4E binding protein 1)
- CHI3L1 (chitinase 3 like 1)

Gene list: CPC014 PC3 24H-BRD-K52911425-10.0
